# fludroxycortide-7378

Organism: Homo sapiens
Source: Enrichr library Old CMAP
Set type: genes differentially expressed after treatment with a drug or compound
Resource: http://www.broadinstitute.org/cmap/

Up-regulated or higher (100):
- ADCY6 (adenylate cyclase 6)
- ARC (activity regulated cytoskeleton associated protein)
- ARHGAP45 (Rho GTPase activating protein 45)
- ARTN (artemin)
- AXIN1 (axin 1)
- BCAS3 (BCAS3 microtubule associated cell migration factor)
- BCKDHA (branched chain keto acid dehydrogenase E1 subunit alpha)
- BTG2 (BTG anti-proliferation factor 2)
- CAND2 (cullin associated and neddylation dissociated 2 (putative))
- CASP5 (caspase 5)
- CD209 (CD209 molecule)
- CES2 (carboxylesterase 2)
- CLDN11 (claudin 11)
- CNKSR2 (connector enhancer of kinase suppressor of Ras 2)
- COL8A2 (collagen type VIII alpha 2 chain)
- CTDSPL (CTD small phosphatase like)
- CTIF (cap binding complex dependent translation initiation factor)
- CYP7B1 (cytochrome P450 family 7 subfamily B member 1)
- DCTN1 (dynactin subunit 1)
- DDN (dendrin)
- DDX31 (DEAD-box helicase 31)
- DDX6 (DEAD-box helicase 6)
- DGCR11 (DiGeorge syndrome critical region gene 11)
- DIMT1 (DIM1 rRNA methyltransferase and ribosome maturation factor)
- DLGAP4 (DLG associated protein 4)
- DOCK5 (dedicator of cytokinesis 5)
- DPP4 (dipeptidyl peptidase 4)
- DRD2 (dopamine receptor D2)
- DUSP1 (dual specificity phosphatase 1)
- EFNA3 (ephrin A3)
- EFNB2 (ephrin B2)
- EMP1 (epithelial membrane protein 1)
- EPAS1 (endothelial PAS domain protein 1)
- FKBP5 (FKBP prolyl isomerase 5)
- GABRA2 (gamma-aminobutyric acid type A receptor subunit alpha2)
- GAD2 (glutamate decarboxylase 2)
- GDPD2 (glycerophosphodiester phosphodiesterase domain containing 2)
- GRK5 (G protein-coupled receptor kinase 5)
- HFE (homeostatic iron regulator)
- HIVEP3 (HIVEP zinc finger 3)
- IFNA17 (interferon alpha 17)
- IL1R1 (interleukin 1 receptor type 1)
- IL6R (interleukin 6 receptor)
- IRS2 (insulin receptor substrate 2)
- KIR2DL3 (killer cell immunoglobulin like receptor, two Ig domains and long cytoplasmic tail 3)
- KLF12 (KLF transcription factor 12)
- KLF6 (KLF transcription factor 6)
- KRT6B (keratin 6B)
- LEF1 (lymphoid enhancer binding factor 1)
- LIG1 (DNA ligase 1)
- LIMK2 (LIM domain kinase 2)
- LOC100287008
- LRP1 (LDL receptor related protein 1)
- MAPK7 (mitogen-activated protein kinase 7)
- MED16 (mediator complex subunit 16)
- MLX (MAX dimerization protein MLX)
- MTMR3 (myotubularin related protein 3)
- NNMT (nicotinamide N-methyltransferase)
- NUP214 (nucleoporin 214)
- PAFAH2 (platelet activating factor acetylhydrolase 2)
- PALM (paralemmin)
- PCYT2 (phosphate cytidylyltransferase 2, ethanolamine)
- PER1 (period circadian regulator 1)
- PGLYRP4 (peptidoglycan recognition protein 4)
- PGM5 (phosphoglucomutase 5)
- PKD2L2 (polycystin 2 like 2, transient receptor potential cation channel)
- PLA2G6 (phospholipase A2 group VI)
- PLAT (plasminogen activator, tissue type)
- PLEKHO2 (pleckstrin homology domain containing O2)
- PLPPR1 (phospholipid phosphatase related 1)
- PROZ (protein Z, vitamin K dependent plasma glycoprotein)
- PRR4 (proline rich 4)
- PTPRE (protein tyrosine phosphatase receptor type E)
- RAB11B (RAB11B, member RAS oncogene family)
- RAPGEF5 (Rap guanine nucleotide exchange factor 5)
- RBFOX1 (RNA binding fox-1 homolog 1)
- RRAGB (Ras related GTP binding B)
- SAMSN1 (SAM domain, SH3 domain and nuclear localization signals 1)
- SCNN1A (sodium channel epithelial 1 subunit alpha)
- SLC16A3 (solute carrier family 16 member 3)
- SLC34A1 (solute carrier family 34 member 1)
- SMG1 (SMG1 nonsense mediated mRNA decay associated PI3K related kinase)
- SNAI2 (snail family transcriptional repressor 2)
- SOX4 (SRY-box transcription factor 4)
- SRSF5 (serine and arginine rich splicing factor 5)
- ST7L (suppression of tumorigenicity 7 like)
- STAB2 (stabilin 2)
- SUPT20H (SPT20 homolog, SAGA complex component)
- TANC2 (tetratricopeptide repeat, ankyrin repeat and coiled-coil containing 2)
- TAOK1 (TAO kinase 1)
- TBC1D22A (TBC1 domain family member 22A)
- TBCD (tubulin folding cofactor D)
- TNIK (TRAF2 and NCK interacting kinase)
- TRMT1 (tRNA methyltransferase 1)
- TTC38 (tetratricopeptide repeat domain 38)
- VN1R1 (vomeronasal 1 receptor 1)
- WSB1 (WD repeat and SOCS box containing 1)
- ZBTB33 (zinc finger and BTB domain containing 33)
- ZHX3 (zinc fingers and homeoboxes 3)
- ZNF783 (zinc finger protein 783)

Down-regulated or lower (100):
- TMCC2 (transmembrane and coiled-coil domain family 2)
- ACTR3B (actin related protein 3B)
- PRR14L (proline rich 14 like)
- ATP8B1 (ATPase phospholipid transporting 8B1)
- YOD1 (YOD1 deubiquitinase)
- ERN2 (endoplasmic reticulum to nucleus signaling 2)
- NT5DC3 (5'-nucleotidase domain containing 3)
- CCDC106 (coiled-coil domain containing 106)
- RNF2 (ring finger protein 2)
- ACVR2B (activin A receptor type 2B)
- H2BC11 (H2B clustered histone 11)
- ITGA2 (integrin subunit alpha 2)
- SLC25A40 (solute carrier family 25 member 40)
- BCL2A1 (BCL2 related protein A1)
- VPS33A (VPS33A core subunit of CORVET and HOPS complexes)
- DUSP8 (dual specificity phosphatase 8)
- DLL3 (delta like canonical Notch ligand 3)
- MB (myoglobin)
- ZNF675 (zinc finger protein 675)
- SOX12 (SRY-box transcription factor 12)
- HOXC10 (homeobox C10)
- SPEG (striated muscle enriched protein kinase)
- PLAU (plasminogen activator, urokinase)
- CYP26B1 (cytochrome P450 family 26 subfamily B member 1)
- SCARA3 (scavenger receptor class A member 3)
- SIGLEC15 (sialic acid binding Ig like lectin 15)
- MGC12488
- TRAPPC14 (trafficking protein particle complex subunit 14)
- CEMIP2 (cell migration inducing hyaluronidase 2)
- PPP1R9A (protein phosphatase 1 regulatory subunit 9A)
- AAAS (aladin WD repeat nucleoporin)
- DHX38 (DEAH-box helicase 38)
- IL1B (interleukin 1 beta)
- GIT1 (GIT ArfGAP 1)
- ADCY7 (adenylate cyclase 7)
- GMIP (GEM interacting protein)
- TM7SF3 (transmembrane 7 superfamily member 3)
- SREBF1 (sterol regulatory element binding transcription factor 1)
- RPS17P5 (ribosomal protein S17 pseudogene 5)
- ANOS1 (anosmin 1)
- MAP3K2 (mitogen-activated protein kinase kinase kinase 2)
- LIG4 (DNA ligase 4)
- PTHLH (parathyroid hormone like hormone)
- SUZ12P1 (SUZ12 pseudogene 1)
- CLDN14 (claudin 14)
- FOXA1 (forkhead box A1)
- PPP4R3B (protein phosphatase 4 regulatory subunit 3B)
- ATP13A2 (ATPase cation transporting 13A2)
- KCNN4 (potassium calcium-activated channel subfamily N member 4)
- IL24 (interleukin 24)
- ZNF230 (zinc finger protein 230)
- LNPEP (leucyl and cystinyl aminopeptidase)
- TUBA3C (tubulin alpha 3c)
- RPUSD2 (RNA pseudouridine synthase domain containing 2)
- RBL1 (RB transcriptional corepressor like 1)
- GNB1L (G protein subunit beta 1 like)
- F3 (coagulation factor III, tissue factor)
- UGT8 (UDP glycosyltransferase 8)
- CTSK (cathepsin K)
- CDK3 (cyclin dependent kinase 3)
- SEMA3A (semaphorin 3A)
- FAAP24 (FA core complex associated protein 24)
- MCMBP (minichromosome maintenance complex binding protein)
- USB1 (U6 snRNA biogenesis phosphodiesterase 1)
- TMC7 (transmembrane channel like 7)
- IGFBP2 (insulin like growth factor binding protein 2)
- NOTCH1 (notch receptor 1)
- SUGP1 (SURP and G-patch domain containing 1)
- TRIM9 (tripartite motif containing 9)
- CHRNB1 (cholinergic receptor nicotinic beta 1 subunit)
- REPS2 (RALBP1 associated Eps domain containing 2)
- ZNF165 (zinc finger protein 165)
- STIM1 (stromal interaction molecule 1)
- MNX1 (motor neuron and pancreas homeobox 1)
- RASA2 (RAS p21 protein activator 2)
- SPSB1 (splA/ryanodine receptor domain and SOCS box containing 1)
- HYMAI (hydatidiform mole associated and imprinted)
- STAG3L4 (STAG3 cohesin complex component like 4 (pseudogene))
- HAUS6 (HAUS augmin like complex subunit 6)
- ARHGEF28 (Rho guanine nucleotide exchange factor 28)
- MED9 (mediator complex subunit 9)
- TRPS1 (transcriptional repressor GATA binding 1)
- MITF (melanocyte inducing transcription factor)
- CYP2R1 (cytochrome P450 family 2 subfamily R member 1)
- HEMK2 (HemK methyltransferase 2, ETF1 glutamine and histone H4 lysine)
- BRPF1 (bromodomain and PHD finger containing 1)
- CLEC10A (C-type lectin domain containing 10A)
- COL5A2 (collagen type V alpha 2 chain)
- MINDY3 (MINDY lysine 48 deubiquitinase 3)
- LIMS2 (LIM zinc finger domain containing 2)
- KBTBD4 (kelch repeat and BTB domain containing 4)
- PARM1 (prostate androgen-regulated mucin-like protein 1)
- GAB2 (GRB2 associated binding protein 2)
- ZNF552 (zinc finger protein 552)
- ELOVL4 (ELOVL fatty acid elongase 4)
- TTLL7 (tubulin tyrosine ligase like 7)
- PTK6 (protein tyrosine kinase 6)
- IFIT2 (interferon induced protein with tetratricopeptide repeats 2)
- OLFML2A (olfactomedin like 2A)
- H2AC13 (H2A clustered histone 13)
